# Genes Up-Regulated In Friedreich Ataxia iPSCs Expression Vs Mel1 P52 Cell Line GSE22651

Organism: Homo sapiens
Source: Enrichr library HDSigDB Human 2021
Set type: gene signatures collected for Huntington's disease research
Resource: https://www.hdinhd.org/

Genes (1875):
AADAT, AAR2, AATF, ABCA4, ABCA7, ABCC1, ABCD1, ABHD14A, ABHD16A, ABHD17A, ABL1, ABLIM1, ACCS, ACIN1, ACLY, ACOX2, ACP2, ACSS2, ACTA2, ACTN4, ACVR1B, ADA, ADAM19, ADAM23, ADAM8,
ADAMTS20, ADAMTS7, ADAMTS9, ADCY6, ADD2, ADGRG1, ADGRL1, ADORA2A, ADSS1, AFAP1L2, AFG2B, AFP, AGAP3, AGBL5, AGO1, AGPAT1, AGPAT2, AGPS, AGRN, AGTPBP1, AHDC1, AHNAK, AHNAK2, AIM2, AK4,
AK4P3, AKAP17A, AKAP17BP, AKIP1, AKNA, AKR1A1, AKR1D1, AKT1, ALB, ALDH16A1, ALDH1A2, ALDH3A2, ALDH4A1, ALDOA, ALG8, ALKBH2, ALKBH6, ALPK2, ALX1, AMACR, AMER1, AMHR2, AMPH, AMT, ANGPT1,
ANKMY1, ANKRD16, ANKRD37, ANKRD6, ANKRD9, ANKS3, ANKZF1, ANO4, ANO8, ANO9, ANXA2R, ANXA6, AOX1, AP1G2, AP2M1, AP2S1, AP3B1, AP3B2, AP3D1, AP3M1, AP5B1, APBB3, APCDD1, APEX1, APEX2,
API5, APLNR, APLP1, APLP2, APOA1, APOA2, APOA4, APOB, APOC3, APOM, APP, APPL2, ARAP3, ARCN1, ARF5, ARFGAP1, ARHGAP1, ARHGAP15, ARHGAP19, ARHGAP24, ARHGAP28, ARHGAP32, ARHGAP33, ARHGDIG, ARHGEF1,
ARHGEF17, ARHGEF2, ARHGEF39, ARHGEF4, ARID3A, ARID5B, ARK2C, ARL3, ARL9, ARMH3, ARSA, ART5, ASAP1, ASB6, ASGR2, ASIC2, ASPHD2, ASTN1, ASXL1, ATAD3A, ATAD3B, ATAD3C, ATAT1, ATG10, ATP13A2,
ATP1A1, ATP2B1, ATP2B4, ATP5MC2, ATP6AP1L, ATP7B, ATRN, ATXN2L, ATXN7L3, AURKB, AXIN1, B3GALT6, B3GAT1, B3GAT3, B3GLCT, B4GALNT4, BABAM1, BABAM2, BAD, BAIAP2L2, BARD1, BARHL1, BASP1, BAX, BBS1,
BBS2, BBS4, BCDIN3D, BCKDHB, BCL2L12, BCL2L2, BCL6, BCL7B, BCL7C, BCL9, BCO1, BCORL1, BCR, BEND4, BEND5, BHLHE40, BIN1, BMF, BMP1, BMP2, BNIP3, BOC, BOLL, BRD3, BRD8,
BRF1, BRF2, BRICD5, BRINP1, BRPF1, BRSK1, BSG, BTBD17, BTG2, C1QL1, C1QL4, C1QTNF1, C1QTNF4, C1RL, C5, CA11, CA14, CABIN1, CABLES2, CACNA1A, CACNA1G, CACNA2D2, CACNB3, CACNG7, CACTIN,
CAD, CADM3, CADM4, CALM1, CAMK1, CAMK1D, CAMK2N1, CAMSAP3, CANT1, CAPN11, CAPN15, CAPNS1, CARD10, CBLN1, CBX5, CC2D2A, CCDC110, CCDC167, CCDC191, CCDC50, CCDC71, CCDC74A, CCDC74B, CCDC86, CCDC92,
CCKBR, CCM2L, CCNG2, CCNI, CCR7, CCS, CD1D, CD276, CD7, CD99, CD99L2, CDC25B, CDC42BPB, CDC42EP4, CDH10, CDH11, CDH12, CDH2, CDH4, CDH6, CDK14, CDK20, CDK5RAP2, CDK5RAP3, CDKN1A,
CDKN1C, CDS2, CDYL2, CEBPA, CELF5, CENPE, CENPS, CENPS-CORT, CENPV, CEP104, CEP112, CEP164, CEP290, CEP68, CER1, CERCAM, CERS1, CERS5, CERS6, CES2, CETN2, CFAP54, CFAP77, CGB1, CGB2,
CGB3, CGB5, CGB7, CGB8, CHCHD2, CHCHD2P9, CHCHD5, CHD4, CHD7, CHD9, CHMP2A, CHN1, CHST10, CHST14, CHST3, CHST5, CHST6, CHTF18, CIP2A, CITED4, CKLF, CLBA1, CLDN11, CLEC11A, CLEC3A,
CLGN, CLN3, CLPTM1, CLSTN1, CLSTN3, CMBL, CMTM3, CNFN, CNIH2, CNKSR3, CNOT1, CNOT12, CNOT3, CNOT4, CNPY4, CNTFR, CNTN2, CNTNAP1, CNTNAP2, CNTRL, COL18A1, COL27A1, COL2A1, COL3A1, COL4A5,
COL4A6, COL5A1, COL6A1, COL6A2, COL6A3, COL7A1, COL9A1, COL9A2, COLEC12, COLGALT1, COMMD3, COMMD8, COMMD9, COPA, COPE, COPG1, COPG2, COQ9, CORO2A, COX6B1, CPEB1, CPNE1, CPT1B, CPXM1, CRABP2,
CRADD, CRAMP1, CREBBP, CRELD1, CRIP1, CRIP2, CRLF1, CRMP1, CRTC1, CRYBA4, CSAD, CSE1L, CSK, CSNK2A1, CSNK2A2, CSNK2A3, CSNK2B, CSPG5, CSRNP3, CST3, CTBP1, CTCF, CTDSP1, CTNNBIP1, CTSB,
CTXN1, CUEDC2, CXCR4, CXXC5, CYB561A3, CYB5D1, CYB5D2, CYBC1, CYFIP2, CYP26A1, CYP2R1, CYP46A1, CYP4F22, CYP4X1, CYTH1, CZIB, D2HGDH, DAB2, DACH1, DAD1, DARS1, DAXX, DBNDD1, DBNL, DCAF15,
DCN, DCTN3, DCTPP1, DDC, DDHD2, DDIT4, DDR1, DDX1, DDX11, DDX11L8, DDX12P, DDX23, DDX24, DDX31, DDX39B, DDX41, DDX51, DDX56, DDX59, DEAF1, DEF8, DENND1A, DENND5A, DENND6B, DERA,
DEXI, DGCR2, DGKQ, DGKZ, DGUOK, DHPS, DHRS4, DHRS4L1, DHRS4L2, DHRSX, DHX30, DHX40, DHX57, DIP2A, DKK1, DKK4, DLEC1, DLG4, DLK1, DLL1, DLL3, DLX5, DMBX1, DMD, DMKN,
DMXL2, DNAAF19, DNAAF3, DNAH2, DNAJB2, DNAJC22, DNAL4, DNM2, DNPH1, DOCK1, DOCK6, DOK4, DOK6, DOLK, DPM3, DPP10, DPP3, DPP6, DRAP1, DRC4, DRD4, DTNBP1, DTX3, DTYMK, DUSP10,
DUSP6, DVL1, DVL1P1, DVL2, DYM, DYNC1H1, DYNC2I2, DYNLT2B, DYRK3, DZIP1, E2F2, EBAG9, EDC3, EDF1, EFEMP2, EFHD1, EFNA2, EFNA4, EFNB1, EFNB2, EFR3B, EFS, EFTUD2, EGFLAM, EGFR,
EGLN1, EGLN2, EID1, EIF2AK3, EIF3C, EIF3CL, EIF4G1, ELAC2, ELAPOR2, ELMO1, ELMO2, ELP6, EMID1, EMILIN3, EML1, ENDOV, ENHO, ENO2, ENO3, ENPP2, ENTPD6, EOMES, EP300, EP400, EPAS1,
EPB41L1, EPB41L3, EPB41L5, EPC1, EPHA2, EPHA4, EPHA8, EPHB1, EPHB2, EPHB4, EPM2AIP1, EPN2, EPPK1, EPSTI1, ERC1, ERCC1, ERCC3, ERICH2, ERMARD, ERP29, ESPL1, ESPN, ETFB, ETV3, EVA1B,
EWSR1, EXD2, EXOC4, EXOC7, EXTL3, EYA2, EZH2, F10, FAAH, FAAP24, FABP7, FADS1, FADS2, FAH, FAM110A, FAM117B, FAM13A, FAM168A, FAM171A1, FAM181B, FAM184A, FAM20C, FAM220A, FAM220BP, FAM222A,
FAM222B, FAM234A, FAM43A, FAM43B, FAM53B, FAM89A, FANCD2, FARP1, FASN, FASTK, FBLN1, FBLN2, FBN2, FBXL6, FBXO10, FBXO15, FBXO17, FBXW7, FCGBP, FEZ1, FEZF1, FGB, FGD1, FGF11, FGF17,
FGF8, FGFBP3, FGFR1, FGFR3, FHIP1B, FHOD3, FIG4, FIGNL2, FJX1, FKBP1A, FKBP1C, FLAD1, FLII, FLRT3, FNDC11, FNDC5, FOLR1, FOXA1, FOXA2, FOXC1, FOXK1, FOXM1, FOXN4, FOXRED2, FRZB,
FSD1, FST, FUT4, FXR1, FXR2, FXYD3, FYN, FZD2, FZD3, FZD5, G6PC3, G6PD, GAA, GABBR1, GABRP, GAD1, GAL3ST1, GALC, GALNT10, GALNT16, GALNT17, GALR2, GAMT, GAPDH, GAREM2,
GASK1B, GATA3, GATA4, GATA5, GBE1, GCHFR, GDPD5, GFRA1, GGA3, GHR, GIPC1, GLI2, GLI3, GLIPR1L1, GLTP, GMPPA, GMPR, GNA11, GNAI2, GNG2, GNG8, GNPTG, GORASP1, GOT2, GPAA1,
GPATCH2, GPC1, GPC3, GPCPD1, GPI, GPR137, GPR162, GPR3, GPR83, GPRIN1, GPRIN2, GPX4, GRAMD4, GREB1L, GRIN2B, GRINA, GRK4, GRM3, GRM4, GRN, GRP, GRPEL1, GSN, GSS, GSTCD,
GSTK1, GSTT1, GTF2H4, GTF2IRD1, GTF3A, GTF3C1, GTF3C4, GTF3C5, GUCD1, GUK1, GUSB, GXYLT1, GYPA, GYPB, GYPC, GYPE, H1-10, H2AX, H3C13, H3C14, H3C15, HAND1, HAPLN1, HAPLN4, HAS2,
HCN3, HDAC3, HDAC6, HDAC9, HDGF, HDGFL2, HDHD5, HECTD3, HELQ, HES1, HESX1, HEYL, HINT2, HIP1R, HLCS, HMGA1, HMGB2, HMGCS2, HMX2, HNF1B, HNRNPUL1, HOMER3, HOXA2, HOXB1, HOXB2,
HPN, HS1BP3, HS6ST2, HSF2BP, HSPA12A, HSPA8, HSPD1, HTR3A, HTRA1, HYAL2, IBA57, ICAM4, ID2, IDH2, IDS, IDUA, IER3, IER5, IFIT1, IFIT1B, IFT122, IFT140, IFT38, IFT56, IFT70A,
IFT70B, IFT81, IFTAP, IGDCC3, IGDCC4, IGF1R, IGF2BP2, IGF2BP3, IGFBP2, IGFBP5, IGFBP6, IGFBP7, IGFLR1, IGSF21, IKBIP, IKBKE, IL10RB, IL11RA, IL17RB, IL1RAPL1, IL34, IMPDH1, INA, INAVA, INPPL1,
INSIG2, INTS12, INTS3, INTS5, INTU, INVS, IP6K1, IPO4, IQCK, IRF2BP1, IRX2, IRX5, ISL1, ITCH, ITGA5, ITGB5, ITM2C, ITPK1, IVNS1ABP, JAG2, JAM3, JMJD4, JRK, JUND, JUP,
KANSL1, KANSL3, KAZN, KCNA5, KCNAB3, KCNG1, KCNK10, KCNQ2, KDM6B, KEL, KHDRBS3, KHNYN, KIAA0513, KIF13B, KIF3B, KIFC1, KITLG, KLHDC8B, KLHDC9, KLHL17, KLHL22, KLHL5, KLRG1, KREMEN2, KRI1,
KRT19, KRT8, KYNU, L3HYPDH, L3MBTL2, LAMA1, LAMTOR1, LBX2, LCMT2, LCN15, LCOR, LDHA, LEF1, LEMD1, LEO1, LEPR, LGALS3BP, LGI1, LHB, LHFPL4, LHX1, LHX2, LIG1, LIMCH1, LINC01089,
LIPA, LIX1, LIX1L, LLGL1, LMF2, LMNB2, LMNTD2, LMO1, LMO3, LMX1A, LONP1, LOXL3, LPAR1, LPAR4, LPAR6, LRCH3, LRFN3, LRP2, LRRC20, LRRC23, LRRC32, LRRC49, LRRC75B, LRRN2, LRRN3,
LRRN4, LSAMP, LSM3, LSR, LUM, LYN, LYPLA2, LYRM9, LZTR1, LZTS1, MAB21L2, MACROH2A1, MACROH2A2, MAF, MAGED1, MAGI3, MAMDC4, MAN2B1, MAN2C1, MAP1S, MAP2, MAP2K2, MAP3K3, MAP4K1, MAP6,
MAP7D1, MAPK10, MAPK15, MAPK1IP1L, MAPK4, MAPK7, MAPK8IP3, MAPKBP1, MAPRE3, MARCHF2, MARCHF4, MARCKSL1, MAST1, MAZ, MBD2, MBD6, MBNL3, MBOAT7, MBTPS1, MBTPS2, MCAT, MCM10, MCM2, MCM5, MEA1,
MECOM, MECP2, MED12, MED16, MED24, MED25, MEIS1, MEIS2, MEIS3, MEIS3P1, MEIS3P2, MEN1, MEP1A, MESP1, METRN, METTL17, METTL22, MEX3B, MFHAS1, MGARP, MGAT1, MGAT2, MGRN1, MICAL1, MIGA2,
MIR26B, MIXL1, MKI67, MLF2, MLLT6, MN1, MOBP, MOGS, MOK, MON1B, MORC2, MORN2, MOSPD3, MOV10, MOXD1, MPHOSPH9, MPI, MPP2, MPRIP, MPZL1, MRNIP, MRPL40, MRPS27, MSH5, MSI1,
MSN, MSX1, MT1X, MT2A, MTCL1, MTCL2, MTFP1, MTHFSD, MTMR3, MTTP, MTUS1, MUTYH, MVB12B, MVD, MXRA7, MXRA8, MYH6, MYH9, MYL12A, MYL12B, MYOF, MYOZ1, MYPOP, MYT1, NABP2,
NAIF1, NAIP, NAP1L1, NAPB, NARF, NAV1, NAV2, NAXE, NCALD, NCAM1, NCAN, NCAPG2, NCOA5, NCOA6, NCOR2, NCSTN, NDN, NDNF, NDUFA3, NDUFB4, NDUFV2, NEBL, NECAB2, NECAB3, NECAP2,
NEDD1, NELFB, NELFCD, NEURL4, NFASC, NFRKB, NIPSNAP2, NISCH, NKAIN4, NKD1, NKRF, NKX2-5, NLGN2, NLRP1, NLRP2, NLRP7, NLRX1, NME5, NNAT, NOG, NOL12, NOL3, NONO, NOP56, NOS2,
NOS3, NOTCH3, NPC1, NPFFR2, NPHP3, NPHP4, NPR2, NR2C2, NR2F1, NR3C1, NR5A1, NRDE2, NREP, NRG1, NRGN, NRIP1, NRM, NRSN2, NRTN, NRXN2, NSFL1C, NT5DC2, NT5M, NTF3, NTM,
NTN1, NTPCR, NUAK2, NUDT14, NUDT18, NUDT6, NUMA1, NUP188, NUP93, OAF, ODC1, ODF2, OLFML2A, ONECUT1, OPN3, OPRL1, OR1L4, OR1L6, ORAI3, OSBPL5, OTOF, OTX1, OTX2, OXSR1, P2RX2,
P3H2, P3H4, P4HA2, P4HB, PALM, PAMR1, PAOX, PAQR6, PARD6G, PARP16, PASK, PATL1, PAX6, PAXX, PBX3, PC, PCDH10, PCDH11X, PCDH11Y, PCDH7, PCGF2, PCLAF, PCM1, PCNX4, PDE1B,
PDE3B, PDGFRA, PDGFRB, PDIA5, PDLIM7, PDRG1, PEX11B, PFKFB3, PFKFB4, PFKL, PGA3, PGA4, PGA5, PGAM1, PGAM4, PGGHG, PGK1, PGM1, PGM5, PGP, PHC2, PHF14, PHOX2A, PHYKPL, PI4KB,
PIDD1, PIGO, PIGP, PIH1D1, PIN4, PIP4K2B, PIP5KL1, PITPNM1, PITX1, PITX2, PJA1, PKD1, PKDCC, PKM, PKMYT1, PKN3, PLA2G7, PLAAT1, PLAGL2, PLAT, PLBD2, PLCD1, PLCG2, PLEC, PLEKHB1,
PLEKHG1, PLEKHG2, PLEKHM2, PLLP, PLOD2, PLPBP, PLPP6, PLPPR1, PLPPR3, PLTP, PLXNA1, PLXNA3, PLXNB1, PLXNB2, PMEL, PMP22, PNKD, PODXL2, POFUT2, POLE, POLM, POLR2A, POLR2C, POMGNT2, POU3F1,
POU3F2, POU4F1, POU5F1, POU5F1B, PPFIA4, PPFIBP2, PPIE, PPME1, PPP1CA, PPP1R11, PPP1R13L, PPP1R14B, PPP1R18, PPP1R1A, PPP1R1B, PPP1R3B, PPP2CB, PPP4R4, PPP6R2, PPT2, PRCC, PRDM1, PRDX2, PRDX5, PRKAG1,
PRKCZ, PRKD1, PRMT2, PROS1, PROSER3, PRPF31, PRPH, PRR36, PRR5L, PRRC2A, PRRT2, PRRX1, PRSS27, PRSS53, PRXL2A, PSMC4, PSMD1, PSME3, PSPN, PTBP3, PTDSS1, PTH2, PTK7, PTMS, PTOV1,
PTP4A2, PTP4A3, PTPRD, PTPRE, PTTG1IP, PURB, PUSL1, PWWP3B, PYCR2, PYGO1, PYROXD2, R3HDM2, RAB1B, RAB1C, RAB25, RAB31, RAB33A, RAB37, RAB4B, RAB5C, RAB6A, RAB6C, RAB6D, RABEP1, RABL2A,
RABL2B, RACGAP1, RAD23B, RAD51C, RAD51D, RADIL, RAI1, RAI14, RALB, RALGDS, RALY, RANBP10, RAP1GDS1, RARRES2, RASSF1, RASSF7, RAVER1, RAX, RBBP9, RBM24, RBM42, RBM5, RBM6, RBMS1, RDM1,
RECQL4, REEP1, REEP4, REEP6, REG1A, REG1B, RET, RETN, RETREG2, RFFL, RFNG, RFTN2, RFX5, RGMA, RGS4, RGS7, RHBDD2, RHOBTB3, RHOT2, RIMKLA, RIPPLY3, RNASEL, RND2, RNF121, RNF135,
RNF146, RNF181, RNF19B, RNF214, RNF215, RNF24, RNMT, RNPS1, ROBO3, ROR2, RPA1, RPAP1, RPL13, RPL3, RPL32, RPL37A, RPL37AP8, RPP25L, RPRD2, RPS23, RPS6KB2, RRAGA, RRBP1, RSPO2, RSPO3,
RTL8A, RTL8B, RTL8C, RTN1, RUNDC1, RWDD1, RXRA, S100A10, S100A4, S1PR5, SACK1H, SALL4, SAMD1, SAMD14, SAMD3, SAMD4B, SAP30BP, SAPCD1, SAPCD2, SCAF4, SCAND1, SCLY, SCN4A, SDF4, SDK2,
SEC14L2, SEC16A, SEC23B, SEC24C, SEC31A, SEC61A2, SEC62, SELENOH, SEMA3A, SEMA4A, SEMA4B, SEMA4F, SEMA5B, SEMA6D, SEPTIN5, SEPTIN6, SEPTIN9, SERINC3, SERPINA1, SERPINA5, SERPINC1, SERTAD2, SERTAD3, SETBP1, SETD1A,
SETDB1, SF3A2, SF3B4, SF3B5, SFRP1, SFT2D3, SFXN1, SFXN2, SFXN5, SGSH, SGSM3, SH2D5, SH3BGRL3, SH3BP4, SH3BP5L, SH3GLB2, SH3KBP1, SH3PXD2A, SHANK3, SHISA2, SHISA3, SHPRH, SHROOM3, SIL1, SIMC1,
SIRT4, SIVA1, SIX3, SIX5, SKIDA1, SKP2, SLC10A4, SLC13A5, SLC15A4, SLC16A3, SLC1A1, SLC22A17, SLC25A1, SLC25A35, SLC25A37, SLC27A1, SLC28A2, SLC35B1, SLC35B2, SLC35E1, SLC35F1, SLC35F6, SLC38A10, SLC40A1, SLC47A1,
SLC47A2, SLC4A11, SLC4A2, SLC52A3, SLC5A12, SLC5A6, SLC61A1, SLC66A2, SLC67A1, SLC6A8, SLC7A10, SLC7A14, SLC7A3, SLC7A7, SLC7A8, SLC8A2, SLC9A8, SLCO2A1, SLX1A, SLX1B, SMAP1, SMARCAL1, SMARCB1, SMARCC2, SMARCD3,
SMC1A, SMOC1, SMTNL2, SMUG1, SMYD4, SNAI2, SNCA, SNCB, SNRNP25, SNTG2, SNTN, SNX33, SOCS2, SORBS2, SORCS1, SORD, SOX11, SOX17, SOX18, SOX2, SOX21, SOX8, SOX9, SP5, SP8,
SPA17, SPACA9, SPAG9, SPEN, SRC, SRR, SRRM2, SSBP3, SSBP4, ST3GAL1, ST3GAL3, ST8SIA2, STAMBP, STK32B, STK38, STK40, STMN2, STMN3, STOX1, STOX2, STRA6, STRADA, STX1A, STX5, STXBP4,
STYXL1, SULF1, SUN2, SUOX, SUPT5H, SURF1, SUSD2, SVIL, SYDE1, SYNGR1, SYNGR3, SYT14, SYT4, SYT6, SYTL1, TAB1, TAC3, TADA3, TAF10, TAF12, TAF15, TAGLN3, TANK, TAOK2, TBC1D13,
TBC1D14, TBC1D20, TBC1D9, TBCD, TBKBP1, TBL2, TBXT, TCEA2, TCEA3, TCF12, TCFL5, TCHP, TCN2, TCTN3, TEAD2, TERF2, TET1, TF, TFAP2A, TFAP2B, TFCP2, TFDP1, TFDP3, TFPI, TGFBI,
TGIF1, THAP12, THAP4, THAP7, THEM6, THOP1, THYN1, TIAM1, TIAM2, TIGD2, TIMP2, TK1, TKFC, TLCD3A, TLE5, TLN2, TM4SF1, TM6SF2, TM7SF2, TM9SF1, TMBIM6, TMED4, TMEM109, TMEM119, TMEM132A,
TMEM132D, TMEM169, TMEM17, TMEM178A, TMEM179B, TMEM185A, TMEM192, TMEM219, TMEM229A, TMEM250, TMEM266, TMEM39B, TMEM45A, TMEM50B, TMEM51, TMEM54, TMEM63A, TMEM74, TMEM79, TMEM86B, TMEM88, TMEM9, TMEM94, TMSB15A, TMTC4,
TMUB1, TNC, TNFAIP8, TNFRSF14, TNFRSF19, TNIP1, TNK2, TNMD, TNPO1, TOX2, TP53BP1, TP53I11, TPBG, TPGS2, TPI1, TPK1, TPM2, TPP1, TRA2A, TRAF2, TRAF6, TRAPPC1, TRAPPC12, TRIB2, TRIM13,
TRIM21, TRIM28, TRIM36, TRIM44, TRIM46, TRIM55, TRIM69, TRIOBP, TRIP4, TRO, TROAP, TRPC4AP, TSKU, TSPAN10, TSPAN14, TSPAN18, TTC13, TTC17, TTC28, TTC29, TTC3, TTC5, TTLL1, TTLL6, TTPAL,
TTR, TTYH1, TTYH3, TUBB, TUBB3, TUBG1, TUBG2, TULP4, TXNDC5, TYMP, TYRO3, UBA1, UBE2E3, UBQLN1, UBQLN4, UBR4, UBTD1, UBTF, UCP2, UFC1, UNC5A, UNC93B1, UPK1A, UQCC2, UQCR10,
USP21, USP3, USP5, USP51, UVSSA, VARS1, VARS2, VASH1, VASN, VCAM1, VDAC1, VHL, VIM, VIPAS39, VIPR2, VKORC1, VPS16, VPS18, VPS28, VPS37B, VPS52, VPS8, VTN, VWA5A, VWF,
WASHC3, WBP1, WDR27, WDR35, WDR37, WDR54, WDR62, WDR70, WDR91, WHRN, WIPF1, WLS, WNK1, WNT1, WNT3, WNT3A, WNT4, WNT5A, WNT5B, WNT8A, WSB1, XKR6, XPC, XRCC3, XRCC6,
XRN2, XXYLT1, XYLB, XYLT1, YAF2, YBX2, YEATS2, YPEL1, YTHDC1, ZBTB12, ZBTB16, ZBTB20, ZBTB33, ZBTB46, ZBTB49, ZC3H12B, ZC3H4, ZCCHC24, ZDHHC6, ZEB1-AS1, ZEB2, ZFHX2, ZFHX3, ZFHX4, ZFP37,
ZFP64, ZFP90, ZFPM1, ZIC2, ZMAT2, ZMAT5, ZMIZ1, ZMIZ2, ZMYM4, ZNF124, ZNF136, ZNF18, ZNF182, ZNF189, ZNF213, ZNF260, ZNF274, ZNF275, ZNF280B, ZNF280C, ZNF282, ZNF319, ZNF324, ZNF324B, ZNF341,
ZNF395, ZNF446, ZNF473, ZNF503, ZNF516, ZNF518B, ZNF557, ZNF558, ZNF618, ZNF629, ZNF654, ZNF664, ZNF670, ZNF672, ZNF692, ZNF7, ZNF76, ZNF775, ZNF839, ZNF878, ZNRD2, ZSWIM5, ZSWIM6, ZSWIM8, ZWINT

Study: GSE22651
